# cisplatin DB00515 human GSE6410 sample 2532

Organism: Homo sapiens
Source: Enrichr library Drug Perturbations from GEO
Set type: genes differentially expressed after treatment with a drug or compound
Resource: http://www.ncbi.nlm.nih.gov/geo/

Up-regulated or higher (285):
ABCB8 ACKR1 ACTA2 ACTR2 ADM AKR1B1 AKR1B10 ALDH1A1 ALDH1A3 ALDH3A1 ALDH3A2 ALDH9A1 ALPI ALPP ANKRA2 ANXA1 ANXA4 AP1S1 APAF1 APLP1 ARPC3 ATP5F1E ATP5MC3 ATP5MF ATP5MJ
ATP6AP2 ATP6V1D B2M BAX BEX3 BLCAP BLVRB BNIP3 BRD3 BTG2 BTG3 C1QBP CAV1 CCNG1 CCPG1 CCT3 CD47 CD63 CDIPT CDK2AP1 CDKN1A CDX1 CES2 CFL1 CHP1
CLP1 CNIH1 COPS8 COX4I1 COX5A COX6B1 COX7A2 COX7B CREG1 CRIP1 CTNNB1 CTSL CYB5R3 CYP27A1 DAB1 DAD1 DBI DDB2 DKK1 DUSP1 DUSP14 DYNLT1 EEF1B2 EEF1D EEF2
EI24 EIF3I EIF4E2 ELOC EPB41L4B EPHA2 ERH FAS FAT1 FAU FDXR FECH FHL2 FTH1 GADD45A GGH GIPR GLA GNG10 GNPAT GPRC5A GPX1 GTF2A2 GYG1 H3P6
HEBP1 HINT1 HMGN1 HMGN2 HNRNPH1 HSBP1 HSD17B7 HSP90AA1 HSPA4L IFITM3 ITM2B KLHDC2 KRT10 LAPTM4B LGALS3 LIPA MAD2L1 MDH2 MKNK2 MRPL33 MRPL40 MRPL49 MT1X MT2A MTHFD2
MTHFS MYD88 MYL6 NARS1 NDUFA1 NDUFA6 NDUFAB1 NDUFB1 NDUFB2 NDUFB6 NDUFC2 NDUFS5 NDUFS6 NEDD8 NEDD9 NLRP1 NME1 NME1-NME2 NPC2 NRG1 NUTF2 OPHN1 ORC6 P4HA2 PABPC3
PARK7 PBX1 PCNA PDGFA PFDN5 PGAM1 PHYH PIM2 PLAU PLK2 PMAIP1 POP4 PPA1 PPM1A PPM1D PPP1R3C PPP2CB PPP2R5D PRDX1 PRDX4 PRKAR1A PROCR PRPS2 PSMA2 PSMC2
PSME2 PTP4A1 PTPRD RAB13 RAB1A RACK1 RAD51C RBBP7 RCN2 RFX5 RPA1 RPL11 RPL13A RPL17 RPL19 RPL21 RPL22 RPL27 RPL27A RPL30 RPL32 RPL35 RPL36 RPL36A RPL38
RPL39 RPL9 RPLP1 RPLP2 RPS10 RPS12 RPS13 RPS15A RPS16 RPS17 RPS18 RPS19 RPS21 RPS25 RPS27 RPS27A RPS27L RPS28 RPS3A RPS8 RRAS2 RRM1 RRM2 S100A4 S100A6
SARAF SARS1 SAT1 SDC1 SDHAP1 SEC61G SERP1 SERPINE2 SESN1 SFN SHC1 SLAMF7 SLC25A15 SNRNP70 SNRPC SNRPF SOD1 SPR SRGN SRP14 SRRT SSR4 STAT3 STK17A SUPT16H
TALDO1 TAX1BP3 TBCA TCEAL9 TIGAR TMED10 TMED2 TNFAIP8 TNFRSF10B TOB1 TOMM7 TP53 TP53I3 TPT1 TRAF4 TRIP10 TSG101 TSPAN6 TUBA1A TUBG1 TXN TXNL4A TYMS UBE2Q1 UCP2
UQCR11 UQCRH UQCRQ VDAC3 WSB2 XPC YBX1 YBX3 ZFAND6 ZWINT

Down-regulated or lower (315):
AARS1, AATF, ABCC3, ABCC4, ACP1, ACTB, ACTG1, ACTN4, ADAR, AIMP2, AKAP12, AKR1C1, ALCAM, ALDOA, ALX1, ANXA11, ANXA2, ANXA3, AREG, ARF6, ARL4A, ARL4C, ASPH, ATF4, ATP1B3,
ATP2B1, ATP5MC2, AURKA, AURKB, BCAP31, BUB1B, CA12, CANX, CAV2, CBX3, CCNA2, CCNB2, CCNF, CCT2, CCT4, CCT7, CCT8, CD2AP, CD59, CDC123, CDC20, CDC25B, CDKN3, CENPA, CENPF,
CERS2, CHORDC1, CKS2, CLIC1, CLTC, CNBP, CRLF3, CRYZ, CTCF, CYC1, DDX17, DDX21, DDX3X, DEK, DHX15, DKC1, DNAJB1, EEF1A1, EIF1, EIF1AY, EIF2S2, EIF3CL, EIF3E, EIF3F, EIF3H,
EIF4A1, EIF5A, ENO1, EPAS1, EREG, ETF1, FAF1, FKBP4, FLNB, FUS, G3BP1, GAPDH, GBE1, GINS2, GRB10, GRSF1, GTF2IP1, H1-0, H1-10, H2AZ1, H2BC12, H3-3B, H4C3, HDGF, HIF1A,
HMGA2, HMGB3, HMMR, HNRNPA1, HNRNPA2B1, HNRNPAB, HNRNPD, HNRNPDL, HNRNPK, HNRNPU, HPCAL1, HPGD, HSP90AB1, HSP90B1, HSPA1B, HSPA8, HSPD1, HTATIP2, IARS1, ID2, IER2, IER3, IGFBP4, IMPDH2, INHBB,
IRAK1, IRS1, ITGA6, JAG1, JAK1, JPT1, KCNMA1, KDELR2, KIF11, KIF20A, KIF23, KIF4A, KIF5B, KLF10, KPNA2, KRT18, KRT7, KRT8, KRT81, KYNU, LASP1, LBR, LDHA, LGALS1, LMO4,
LOC100507328, LPP, LSM1, MAGEA5P, MAT2A, MBD2, MCM2, MCM3, MCM5, MCM6, MID1, MIF, MRPL23, MRPL3, MYC, NCOA3, NCOR2, NEK2, NOP2, NR2F6, NRDC, NRP1, NT5E, NUCLEOLIN, NUP88,
NUSAP1, OAZ1, ODC1, PABPC1, PARD3, PAWR, PBK, PCBP1, PCBP2, PDCD6, PFKFB3, PFKP, PFN1, PKM, PLK1, PLP2, PODXL, PON2, POP7, PPP3CA, PRC1, PRKCA, PRMT1, PRPF8, PSMB7,
PSMD2, PSMD8, PTDSS1, PTGES3, PTMA, PTP4A2, PTPRK, PTTG1, PTTG3P, PXN, RAC1, RACGAP1, RANBP1, RBM14, RBM3, RBM39, RBM4, RBMX, REPIN1, RPL12, RPL14, RPL18, RPL18AP3, RPL23A, RPS14,
RPS15, RPS3, RSL24D1, RSRC2, RTN4, RUVBL1, RUVBL2, SCD, SEC13, SEC62, SEM1, SEPTIN7, SEPTIN9, SET, SF1, SFPQ, SLC7A11, SLC7A5, SMC4, SMS, SND1, SNRPA, SNRPD1, SNRPD2, SOX9,
SPAG5, SQSTM1, SRSF1, SRSF2, SRSF6, SRSF9, STARD7, STIP1, STK24, STRAP, STX8, TACC3, TARDBP, TCEA1, TFAP2A, TGFBI, TGFBR2, TGIF1, TIMM10, TIMM13, TIMM17A, TIMM9, TMED9, TMSB10, TNFRSF12A,
TNFRSF1A, TNS3, TOMM20, TOP1, TOP2A, TOP2B, TPBG, TPM1, TPX2, TRA2B, TRAP1, TRIB3, TRIM16, TUBB, TUBB3, TUBB4B, UBA1, UBAP2, UBE2C, UBE2D3, UBE2L3, UBE2S, UBE2V1, UGDH, UPP1,
UQCRC1, UQCRFS1, USP22, VCL, VCP, VIM, WDR1, WWTR1, XPO1, YARS2, YWHAZ, ZFR, ZMYND11, ZNF146, ZNF207

Study: GSE6410
